Organism: Mus musculus
Source: BioGRID ORCS
Library: mTKO (mouseTKO) (CRISPRn, knockout, Cas9)
Format: Pool, negative selection
Genes scored: 19466
Analysis: BAGEL
Hit criterion: Score.1 (Bayes Factor) > 5.0
Study: Lawson KA (2020), PMID 32968282

Hits (1713):
Smu1, Prpf8, Pwp2, Rack1, Slc7a6, Rrm1, Rpl8, Rpsa, Yars2, Cpsf1, Rps14, Cflar, Magoh, Pcna, Dbr1, Cse1l, Xpo1, Cct2, Smc5, Rangap1, Eif3i, Pafah1b1, Dolk, Qars1, Psmb7,
Rps3, Banf1, Xab2, Exosc2, Rabggtb, Gtpbp4, Atad3a, Dhx15, Tubb5, Dtymk, Wdr33, Eef1a1, Exosc7, Vdac2, Utp4, Ube2i, Dkc1, Strap, Dync1h1, Nsmce3, Emg1, Ppan, Rpf2, Ercc2, Polr3h,
Nol10, Heatr1, Tonsl, Ddx54, Ciao2b, Kpnb1, Nup160, Ncbp2, Rad51, Mtrr, Sf3a3, Tubg1, Rpl4, Hmgcs1, Arcn1, Cct3, Atp6v0c, Sf3a2, Tsen54, Gtf2h3, Rpp21, Psma2, Actr10, Smc6, Exosc4,
Cdk1, Ftsj3, U2af1, Dhdds, Eif3m, Erh, Rbx1, Exosc8, Psmb4, Eif2b2, Isg20l2, Tnpo1, Traip, Sp140l2, Cops4, Eif6, Utp23, Ube2n, Gtf2a2, Numa1, Ddx10, Alg2, Nle1, Chek1, Cpsf2,
Pyroxd1, Snapc5, Cad, Cct5, Ddx24, Mcm3, Snrpg, Cinp, Vps4b, Utp6, Kars1, Pole2, Anapc11, Psma3, Pold3, Polr2h, Ecd, Ngdn, Gtf2h2, Psmb6, Mcm6, Mcl1, Huwe1, Lrr1, Gtf2b,
Snrnp200, Gpn3, Dad1, Spc24, Rad9a, Pnkp, Uba1, Dph5, Dhfr, Arf4, Haus5, Cfap298, Vcp, Nol9, Gmppb, Fcf1, Pgk1, Polr2c, Ndrg3, Ctps1, Psma6, Rps9, Orc5, Tyms, Eif5,
Rbbp4, Cdk7, Polg2, Cdc42, Psma4, Eif3g, Txn1, Ppp1cb, Prmt1, Ss18l2, Gnl3, Dcaf13, Ubtf, Rps11, Wdr73, Rae1, Rps7, Atp6v1g1, Copg1, Hsd17b10, Dctn6, Snrpd3, Snrpe, Napa, Brf1,
Hnrnpk, Bysl, Mre11a, Imp3, Rps19, Ndc80, Thg1l, Pfn1, Abce1, Gps1, Chordc1, Ndor1, Psmb2, Arf1, Vmp1, Rpl13a, Wdr7, Rbbp6, Dcaf1, Nubp1, Rcc1, Copa, Hsp90ab1, Dohh, Dnm2,
Mybbp1a, Fxn, Ppp1ca, Birc5, Sod1, Mms19, Cope, Bcl2l1, Gpn1, Hars1, Polr2l, Rnmt, Hnrnpu, Pik3r4, Dph6, Mettl3, Mad2l1, Scap, Wdr18, Nsmce2, Ddx20, Polr3c, Wdr82, Nrf1, Adsl,
Mettl14, Eef2, Cnot3, Rps5, Yju2, Chmp4b, Sf3b6, Prelid1, Mars1, Rrp36, Wdr43, Gins3, Ufd1, Aqr, Dut, Myh9, Slc7a1, Ago2, Eif3d, Prim2, Anapc2, Nxf1, Pcid2, Rpl19, Bub3,
Wdr36, Rad17, Aars1, Psmd6, Hspa9, Las1l, Ears2, Wdr12, Top3a, Srrm1, Cactin, Oip5, Topbp1, Nop58, Phb2, Skic8, Phf5a, Psmb1, Vps25, Sdad1, Polr1h, Rbm15, Isy1, Slc3a2, Ruvbl2,
Ddx49, Eif2s1, Hus1, Nedd8, Vps29, Nudt21, Atg9a, Tut1, Tamm41, Vwa5a, Rprd1b, Rngtt, Polr2f, Naca, Tomm70a, Cct4, Pold1, Racgap1, Eif4a3, Rrp12, Lsm7, Ncapg, Nup205, Ahcy, Ccnk,
Timm44, Anapc4, Top2a, Rpl10a, Polr2g, LTO1, Rpa1, Ubl5, Psmc6, H2az1, Ran, Nat10, Hinfp, Ppp1r8, Copb2, Hjurp, Krr1, Uba2, Fbl, Nuf2, Exosc5, Hira, Srsf1, Smc3, Rpl14,
Polr1c, Uso1, Pmpcb, Ddx18, Rpl12, Psma7, Psma5, Ppwd1, Wbp11, Cenpi, Phb1, Ddx51, Ppp1r7, Pnn, Sacm1l, Mphosph10, C1d, Polr2e, Cct7, Chmp6, Pop4, Nop9, Wdr46, Nol11, Luc7l3,
Ipo11, Ncbp1, Rrp7a, Vdac3, Cdk12, Yars1, Smc2, Ints11, Polr3a, Mgat1, Gins2, Eif3f, Polr2j, Rcl1, Dctn5, Dnajc2, Smg1, Supt16, Gatb, Nars2, Atl2, Lsm5, Sepsecs, Ska1, Rpl18a,
Pes1, Tsr2, Rbm19, Ppp1r10, Pars2, Utp15, Impdh2, Atr, Haus6, Trmt112, Mcm2, Rab7, Kat8, Hdac3, Atp6v1e1, Ddx56, Thoc3, Nbas, Polr2d, Tma16, Psmb5, Rb1cc1, Cops3, Armc7, Bms1,
Cenpm, Nup214, Efl1, Arl2, Ythdf2, Aldoa, Ssu72, Hspd1, Psmg4, Tapt1, Nup188, Sf1, Tsg101, Sf3a1, Letm1, Spc25, Cstf3, Kif14, Nedd1, Cops6, Shq1, Atp5f1b, Eif3h, U2af2, Vrk1,
Dpagt1, Upf1, Ints7, Wdr3, Noc3l, Dcp1a, Lsm10, Ddx39b, Utp11, Ptpn11, Tmem41b, Rps16, Mrps2, Psmb3, Eftud2, Supv3l1, Osgep, Cpsf6, Ythdc1, Upf2, Iscu, Atp6v1a, Mrpl12, Copb1, Sae1,
Rpl10, Lage3, Polr2i, Uhrf1, Nars1, Gnb1l, Rpl23a, Mms22l, Cnot9, Rnf4, Atp2a2, Ranbp2, Ctr9, Chaf1b, Ddx55, Clns1a, Sf3b5, Cops2, Snrpb, Fignl1, Tbca, Trappc11, Taf5, Dhx9, Ppil4,
Imp4, Taf13, Etf1, Txnl4a, Eif3c, Preb, Mnt, Copz1, Prmt5, Rps2, Trappc8, Cdc45, Qrsl1, Psmd4, Rpp40, Fars2, Snrnp70, Cmtr1, Cdc37, Ykt6, Rps4x, Smg5, Pik3c3, Jmjd6, Ppp1r12a,
Nol6, Gtf2h1, Sfi1, Trappc4, Crnkl1, Znhit2, Rpl7a, Tbcb, Mcm7, Pdcd11, Rfc4, Mtrex, Rad1, Cox6c, Slc7a6os, Polr1a, Lin52, Farsa, Dhodh, Rpl27, Kdm8, Psmc3, Rpl11, Scfd1, Naa30,
Polr1d, Psmc4, Hnrnpl, Ddb1, Gtf3a, Mars2, Rnasek, Rpn1, Sec61a1, Cdc26, Ccnb1, Dnaaf5, Glrx5, Oxa1l, Mis18a, Rps26, Suds3, Rpe, Pggt1b, Prpf19, Tcp1, Clp1, Cwc15, Pde12, Afg2a,
43715, Syvn1, Sem1, Pcf11, Ddx21, Timeless, Wee1, Cdipt, Anapc1, Dph2, Mettl1, Chmp2a, Gpn2, Rps20, Smc1a, Ruvbl1, Pelo, Txnl4b, Nsmce4a, Mepce, Cdc73, Eif2b3, Ttk, Snrpd2, Taf1a,
Nploc4, Rfc5, Ddx59, Fadd, Rfc2, Adat3, Slu7, Ddx6, Umps, Cenatac, Atp5f1a, Bud31, Sympk, Cwf19l1, Tial1, Vps13d, Tsr1, Taf1b, Nus1, Casp8ap2, Pmf1, Rpl23, Prim1, Pelp1, Eif2b1,
Rps29, Hcfc1, Smg6, Tomm22, Wars2, Wdr75, Lsm3, Tbk1, Lsm2, Timm13, Rpl24, Ints9, Mrto4, Trmt10c, Coasy, Rab18, Nip7, D8Ertd738e, Cpsf4, Toe1, Dars2, Psmd8, Med26, Eif1ad, Pgd,
Pfas, Skp2, Cenpa, Cmip, Sf3b3, Nup54, Wrap53, Snw1, Ogdh, Med11, Exosc3, Dtl, Gemin4, Hspa5, Mthfd1, Nsl1, Golt1b, Psmc5, Ppat, Naf1, Leng1, Rpl13, Igbp1, Trappc1, Dctn3,
Cdc16, Atp1a1, Rad50, Snapc1, Ttc1, Atp6v0b, Rpia, Dhps, Kif11, Rbm25, Pno1, Kri1, Med14, Wdr55, Ints3, Iars2, Hnrnpc, Spring1, Rps13, Ggps1, Tab2, Kansl1, Eif3e, Srbd1, Dars1,
Cdk9, Ppp6c, Nmd3, Psmd13, Dis3, Mrpl13, Bcs1l, Dctn2, Wdr1, Dgcr8, Cdca5, Psma1, Snrpf, Cdc5l, Rsl24d1, Acaca, Ppp1r11, Rad21, Romo1, Rrs1, Snapc4, Oxsm, Rpl37, Puf60, Abt1,
Ripk1, Trmt5, Mecr, Fbxo5, Ddx5, Virma, Aasdhppt, Mrpl57, Wdr5, Wtap, Setd1a, Ddx1, Dhx33, Eif2s3x, Trmu, Dnaaf10, Urb1, Dolpp1, Rtf2, Rpl27a, Rpp38, Mrpl52, Prpf38a, Arpc4, Cpsf3,
Tubgcp2, 43529, Atp6v1b2, Zmat2, Slc35b1, Nsmce1, Sars1, Ube2g2, Nucleolin, Stk11, Tbce, Becn1, Actl6a, Atp6v0e, Tpi1, Ppil2, Snrpd1, Ddx3x, Ubxn2a, Ercc3, Atp5po, Cnot2, Eif2b5, Sart3, Ell,
Orc4, Plrg1, Cenpn, Med20, Mvk, Hsd17b12, Tex13b, Osbp, Tomm40, Fasn, Thoc2, Lsm8, Cenpw, Rbck1, Pnpt1, Ppa1, Alg1, Mrpl20, Plk1, Gmps, Mdn1, Ddx47, Pkmyt1, Gfpt1, Gnl3l,
Ect2, Sap130, Derl1, Anapc15, Cnot1, Yeats2, Mcrs1, Nfyb, Dhx37, Eno1, Ttc4, Yrdc, Ppp2r3c, Vars2, Rpp30, Grb2, Cct8, Vps35, Tfrc, Zfp407, Ahctf1, Rpl35a, Psmd12, Rpl7, Fau,
Tufm, Ldha, Mrpl36, Mcm4, Asf1a, Sec22b, Aurka, Psmd1, Selenoi, Polr1b, Paics, Fnta, Cnot10, Lonp1, Ddost, Terf2, Cdc123, Gart, Tango6, Ttf1, Thoc5, Map3k7, Cyc1, Usp39, Rps15a,
Brix1, Vps33a, Timm50, Ints4, Ak2, Cops5, Cenpl, Tbl3, Mettl16, Cebpz, Kif4, Mastl, Trmt10a, Cept1, Rbmx2, Gemin6, Prc1, Cox20, Bud23, Gtf3c3, Grwd1, Ints8, Sephs1, Tex10, Rps17,
Trnt1, Rrn3, Stx5a, Sf3b1, Rpl7l1, Pmvk, Exosc10, Ak6, Smg8, Sf3b2, Brf2, Snupn, Rrp1, Atic, Nop53, Fpgs, Hars2, Exosc9, Mvd, Prelid3b, Npat, Ubr4, Ddx41, Mrpl49, Aars2,
Nfyc, Vps18, Sbds, Metap1, Sap30bp, Rars1, Lsm4, Sugt1, Wdr74, Syf2, Glrx3, Ctdp1, Vhl, Cenpo, Aurkb, Hexim1, Ska2, Ier3ip1, Mrps30, Nampt, Pdcd6ip, Psmc1, Csde1, Pop7, Zbtb8os,
Pgam1, Eipr1, Flcn, Xrcc3, Cdc27, Nifk, Bccip, Ccdc86, Smg7, Uba3, Gemin8, Ccdc12, Ptdss1, Slc38a2, Tmem258, Ticrr, Ssbp1, Ube2z, Rbm22, Hdac1, Ap2s1, Tinf2, Timm10, Prkra, Rsl1d1,
Polr3e, Cog5, Rps12, Sdhd, Sp140, Farsb, Gtf3c5, Cnot6l, Mtg1, Srsf5, Sys1, Prpf31, Eapp, Kcmf1, Cstf1, Traf3, Polr2a, Gtf2f2, Prorp, Eef1e1, Bop1, Kif18b, Elf2, Ankle2, Rif1,
Utp18, Pomp, Snrnp25, Ncapd2, Cenpe, Urod, Dna2, Actr6, Mrps25, Rnf31, Rfc3, Nfs1, Rpl17, Alg14, Rplp0, Tfdp1, Cand1, Atrip, Guk1, Gars1, Haus7, Pold2, Trmt61a, Wdr4, Pola2,
Map2k5, Uqcrq, Mrpl23, Mrpl41, Rbm17, Kin, Dhx36, Nup155, Srrt, Eif4e, Setd2, Clasrp, Tubgcp4, Tsfm, Polg, Mrgprd, Cops7a, Bod1l, Snrnp27, Nop14, Gak, Knl1, Zpr1, Dnajc9, Mrps6,
Mak16, Ercc6l, Riok1, Polr3b, Capzb, Get3, Lyrm4, Psmg2, Mrpl46, Cog7, Ndufab1, Nup133, Rint1, Rev3l, Rnps1, Mrpl35, Adss2, Eif5a, Supt4a, Psmg3, Polr2b, Sp110, Ube2f, Znhit6, Cars2,
Psmc2, Espl1, Zfp236, Pak1ip1, Haus1, Srsf11, G3bp1, Gnl2, Ciao3, Idh3a, Rpl30, Arfrp1, Dis3l, Rbm33, Dnm1l, Pigu, Eral1, Polr1g, Atp5f1d, Snapc3, Slc35a1, Hbs1l, Sde2, Taf10, Bub1b,
Atp6v0d1, Pam16, Ankrd11, Hsf1, Rpap1, Med6, Mtx1, Nup62, Orc1, Arpc2, Sec31a, Rpl26, Thap11, Fdxr, Utp20, Snf8, Mtr, Bard1, Pabpn1, Xrn1, Adat2, Rpl32, Derl2, Ppp4c, Cdca8,
Ppp1r15b, Ankrd52, Yipf5, Wdr83, Tfam, Mad2l2, Nup88, Hgs, Dctn4, Mcm5, Utp3, Spcs2, Wdr77, Rpain, Dscc1, Fus, Cdc6, Trappc5, Eri1, Yeats4, Cltc, Polr1f, Kat5, Tubgcp3, Pcbp2,
Tsen15, Rfc1, Med8, Nelfb, Timm29, Cog3, Eny2, Paf1, Med28, Mrpl40, Nob1, Ints2, Psmd3, Samm50, Fdx2, Prpf38b, Cenpp, Rpl38, Tbp, Coa7, Atg7, Zmat5, Dnaja3, Nop2, Rbbp5,
Gosr2, Sec13, Ankrd49, Ice1, Vps41, Kmt5a, Dnlz, Gpx4, Cops8, Uqcrc2, Mrps11, Ddx23, Atp5f1c, Cog4, Ndc1, Tax1bp1, Cenpt, Acox1, Trappc3, Thoc1, Taf1c, Lars2, Akirin2, Ctcf, Rprd2,
Ist1, Men1, Rps21, Gtf3c1, Ccnq, Hyou1, Ipo7, Ltv1, Sin3a, Tpt1, Taf6, Pigs, Srp14, Psmd14, Sfpq, Crls1, Pcyt2, Rnaseh1, Dimt1, Med22, Alyref, Gins4, Mrpl17, Dnajc8, Hspa8,
Stx18, Leo1, Cdk10, Vps16, Get1, Fntb, Ciao1, Fam32a, Usp8, Drap1, Idi1, Eprs1, Mrpl16, Wac, Adam10, Vps72, Cox4i1, Polr1e, Tars2, Rft1, Dph1, Eif4a1, Tsen2, Ndufb11, Eif2s2,
Noc4l, Rnaseh2c, Nudc, Zcchc9, Steep1, Spred2, Taf3, Gapdh, Prpf6, Ube3d, Fis1, Taok1, Supt5, Ccnh, Palb2, Dnmt1, Atg3, Zfp207, Snip1, Pole, Zfc3h1, Fam50a, Trmt6, Iars1, Dcp2,
Rps8, Kif23, Psmd7, Eloc, Incenp, Nom1, Tars1, Pop5, Rps27, Fbxl5, Rnaseh2a, Cdc23, Pstk, Rpl31, Ncaph, Mia2, Gm9923, Smc4, Ncapg2, Phax, Dis3l2, Recql4, Wipi2, Nae1, Mmachc,
Tmx2, Naa50, Atp5me, Rrp9, Msto1, Gpatch1, Cul4b, Cmtr2, Ipo5, Epg5, Naa25, Mrps7, Ccm2, Haus4, Pdcd5, Pop1, Rps3a1, Max, Nkap, Cirsr, Arih2, Slbp, Nubp2, Sumo2, Nol7,
Tlk2, Dnajc13, Srpra, Cul3, Cdc20, Pdrg1, Anapc13, Cox16, Tmem167, Mrpl4, Api5, Eif3b, Triap1, Wdr25, Tipin, Mrps15, Cds2, Sap18, Ggnbp2, Ncaph2, Slc7a5, Rexo2, Crcp, Haus3, Ttc27,
Got2, Rabggta, Grpel1, Rnaseh2b, Vps11, Ddx52, Arpp19, Mmadhc, Eefsec, Aco2, Sdhb, Gmnn, Mrps18a, Gtf2e2, Telo2, Rpap2, Atp6v1f, Gosr1, Naa20, Srsf3, Atp6ap1, Sf3b4, Haus2, Ik, Mcm3ap,
Scd2, Gpaa1, Sharpin, Tti2, Zzz3, Yae1d1, Brms1, Ddx28, Rps25, Slc25a3, Cdc37l1, Uqcrfs1, Kif18a, Taf12, Eif1, Rpa2, Tnpo3, Ppie, Pdcl3, Rnf40, Vma22, Nup107, Comtd1, Cdc40, Cog1,
U2surp, Pfdn5, Cul5, Tefm, Gabpa, Mrpl47, Larp7, Ctnnbl1, Rpusd4, Ncapd3, Cenph, Stil, Nfkbia, Mrps14, Noc2l, Mrpl38, Srcap, Ptbp1, Pola1, Cog2, Uqcr10, Rnf2, Ufl1, Eif4g2, Cip2a,
Rcc1l, Taf11, Rrm2, Rps27a, Slc33a1, Lin54, Exoc4, Gml, Bbx, Tbc1d20, Polr3d, Sel1l, Mrpl45, Lipt1, Zkscan5, Timm23, Naa38, 2310011J03Rik, Secisbp2, Rpl29, Ccnf, Nup43, Mrpl10, Ube2m, Dnttip2,
Mzt1, Anapc5, Dnajc17, Abcb7, Tkt, Polr2m, Ap1m1, Trpm7, Ep300, Vps39, Mrpl14, Rad51d, Rpl35, Fam204a, Lin9, Ska3, Btf3, Hscb, Atpaf2, Nop16, Nosip, Gtf3c2, Denr, Twnk, Kdm2a,
Urb2, Mrpl51, Prkar1a, Pkm, Mtif2, Foxred1, Rpp14, Chmp3, Mrpl37, Mat2a, Actr2, Alg11, Snrpc, Rpp25l, Sub1, Mcph1, Tsen34, Psenen, Parn, Prpf4, Pgs1, Rplp1, Usp36, Zfp574, Cep55,
Srp72, Ckap5, Xrn2, Setdb1, Isca1, Washc5, Nutf2, Tfip11, Get4, Spout1, Rpl36al, Rpf1, Rrp15, Irf2bp1, Hemk2, Ola1, Mki67, Tlnrd1, Sarnp, Nvl, Supt6, Atg14, Uri1, Gdi2, Hnrnpab,
Nup85, Mtg2, Mcmbp, Tardbp, Sp8, Prr14l, Nxt1, Upf3b, Mbd3, Atp6v1c1, Msn, Yme1l1, Trub2, Sars2, Wdr48, Dph7, Prpf4b, Gm10972, Sp140l1, Hapstr1, Mroh2a, Wdr20, Plekhh1, Dync1i2, Trip12,
Mfn1, Hectd1, Dhx35, Spdl1, Vps37a, Hypk, Rnf20, Rpl37a, Ccne2, Ddi2, Atxn7l3, Lsg1, Taf2, Seh1l, Fen1, Slc39a10, Zdhhc5, Nup50, Cnot11, Rpl18, Tspyl1, Ncstn, Terf1, Timm22, Fitm2,
Cdin1, Rasa2, Phyh, Gigyf2, Bnip1, Hccs, Cul2, Anapc10, Mphosph6, Ube2d3, Ccdc174, Pi4ka, Ipo9, Xrcc6, Ptar1, Tpr, Pmpca, Duxf3, Skic2, Ywhae, Hells, Ipo13, Btg3, Elob, Clptm1,
Prkrip1, Pprc1, Bcas2, Cdc7, Gfm1, H4c8, Pdcd7, Rpl34, Stx4a, Cks1b, Rpl3, Sec16a, Faf2, Mbtps1, Rab3gap1, Mrpl21, Atg12, Gbf1, Safb, Nbn, Rmi1, Mrpl22, Fbxo30, Exoc1, Cbfb,
Traf2, Mrpl39, Rp9, Scaf4, Uspl1, H2ac25, Smndc1, Nhp2, Scfd2, Mrpl48, Psmd11, Brd2, Atp1b3, Brd1, Sephs2, Or9i2, Cnot7, Rgp1, Mrps12, Esco2, Otub1, Caml, Bora, Dctd, G6pdx,
Irf2bp2, H2bc18, Dido1, Uqcrc1, Nrde2, Aatf, Atp5mf, Nsf, Rexo1, Ngly1, Unk, Ptpn23, Mims1, Tmem115, Mnat1, Zbtb11, Srd5a3, Pus7, Calm1, Pwwp3a, Tada2a, Nsa2, Asf1b, Gtf3c6, Dux,
Gfer, Ier2, Ints12, Snrnp35, Ndufa1, Rfk, Nrbf2, Sp1, Hspa14, Commd3, Top1, Dlst, Cherp, Lzts1, Dr1, Cfdp1, Mrpl3, Sprtn, Vcpip1, Ppp1r2, Znhit1, Polr3k, Brap, Utp25, Mybl2,
Kansl2, Cabin1, Slc35a2, Or5ac21, Polrmt, Txn2, Pcnt, Pnisr, Uba5, Mrps27, Mettl2, N4bp1, Mcat, Ciapin1, Rer1, Alg5, Mrpl43, Donson, Naa35, Smg9, Rbsn, Tiparp, Ric1, Mrpl42, Stip1,
Mgat4f, Ttc14, Mtpap, Ascc2, Tk1, Srp9, Ing2, Jhy, Hdac2, Or10g1b, Smarca5, Ppp2r1a, Zfp830, Rnh1, Snu13, Nol8, Or11l3, Rce1, Rps15, Gtf2h4, Brca1, Alkbh5, Or8g21, Mgat2, Htatsf1,
Nufip1, Usp37, Ints1, Ap1g1, Mrpl24, Tbc1d25, Recql5, Ppm1g, Rcn2, C1qtnf3, Cog6, Srsf7, Chtf8

Screen: Cell-essential genes in MC38-OVA
Cells: MC38-OVA (Colonic Adenocarcinoma Cell Line)
Setup: Timecourse, 15 Days
Phenotype: cell proliferation
